# CPC009 MCF7 6H-BRD-A75301702-10.0

Organism: Homo sapiens
Source: Enrichr library LINCS L1000 Chem Pert
Set type: genes differentially expressed after treatment with a drug or compound
Resource: https://clue.io/

Up-regulated or higher (63):
AMDHD2, NCK2, APMAP, CPNE6, ALDH4A1, GAPDH, AMACR, AK2, CBLL1, DLGAP4, DSG2, CR2, H2BC8, CLPX, CDC20, FBXO7, KBTBD11, TMEM230, ANAPC5, NOTCH1, RREB1, CCL18, ALG8, KCNK15, REEP4,
BHLHE40, CRB1, IGHM, BATF, CACYBP, RPA1, GPR135, EP400, CBFA2T2, CIB2, ATP2B1, BAG4, APOC1, CREB1, TRIM13, CHRDL1, CLN5, ALDH7A1, ZNF821, DPT, NTRK2, NPEPL1, ANXA2P2, HLA-DRA, MAPKBP1,
DNAJC22, GCLC, ABHD2, NAXD, BET1, ERLIN1, ADH5, AKT3, AOX1, IL16, SGF29, CHRNG, CDC14B

Down-regulated or lower (21):
AGXT, ARID3B, ATP2B2, CCND3, CDKN1A, CFLAR, CNPPD1, DDX28, DSP, EED, ELK4, EXOSC5, GABRP, GRK6, HDC, HNRNPL, JPT2, KDM3A, NPAS1, PFKL, SMYD3
